# GSE171837 0 V 3 BORTEZOMIB MOUSE

Organism: Mus musculus
Source: Enrichr library RummaGEO DrugPerturbations 2025
Set type: genes differentially expressed after treatment with a drug or compound
Resource: https://rummageo.com/

Up-regulated or higher (913):
Rad9b, Ak6, Nanp, Bclaf1, Rgsl1, Smim10l1, Mtres1, Gemin6, Eef1akmt2, Cops3, Rsl1d1, Tomm20, Hpf1, Eif2b3, Klhl33, Cox16, Hnrnpa2b1, Sec63, Klf10, Dnajb11, Rbm3, Zcrb1, Bccip, Nudt5, Or51i2,
Pds5a, Commd8, Fgfbp3, Adamts13, Cenph, Jchain, Ppp3cc, Srsf3, Agpat5, Pon2, Hmgb2, Ptges3, Gpr85, Cfdp1, Pgam2, Lat, Selenof, Slc44a1, Cd27, Rps6kb1, Themis, Itih5, Cstf2, Skap1, Smc2,
Hdac8, Mapda, Mrpl41, Mettl25, Tm9sf3, Miga1, Nudt19, Otud6b, Dock10, Evi2b, Bcap29, Ca5b, Unc5c, Mettl8, Spmip10, Myb, Lsm6, Il18rap, Il18r1, Zdhhc2, Nup37, Acsl3, Hrk, Oosp1, Ska1,
Ptrh2, Ccdc152, Cct8, Cd8a, Gpbp1l1, Cd5, Ccnh, Mnat1, Cenpq, Hat1, Mrps9, Fasl, Rhobtb3, Atp11c, Timm8b, Fam133b, Mro, Ptma, Mctp2, Cubn, Dbf4, Cox4i2, Cdkn2c, Il23a, Gen1,
Ppm1e, Pbdc1, Cnep1r1, Rrp15, Fut7, Parpbp, Ssr3, Rbm17, Selenop, Rad1, Snrpc, Utp3, Rcor2, Birc5, Phf10, Rbbp8, Pnpt1, Pdf, B3galnt2, Strap, Katnbl1, Ccnb1, Cep97, Mphosph10, Cd52,
Cd7, Eloc, Timm10, Fbxo22, Tma7, Fam162b, Cmpk1, Rrs1, Snrpe, Cdkn3, Exosc1, Ier3ip1, Nsmce2, Cd96, Nsmce4a, Kif20a, Kbtbd8, Rbis, Senp1, Dnttip2, Rars2, Mtif2, Ccdc66, Scaf11, Hdgfl1,
Cenpw, Nudcd1, Sytl2, Cnot7, Exoc6b, Jaml, Txndc5, Cebpzos, Sfpq, Ciao2a, Uba5, Isy1, Haus1, Rida, Nudt21, Senp6, Pbk, U2af1, Chac2, Cnbp, Trmt10c, Tmed5, Aurka, Hnrnpa1, Bzw2,
Rpl35, Ccdc88c, Stk26, Mrps30, Hspe1, Bckdhb, Nop58, Pdcd1lg2, Cep57, Pyurf, Kcnj15, Snu13, Slc39a10, Srsf10, Exosc9, Ywhae, Nus1, Fam178b, Trmt11, Smc4, Usp51, YAE1, Plk4, Chn2, Rasgrp3,
Rwdd4a, Bub1, Evi2a, Brix1, Drc8, St6gal2, Ubxn2b, S100a4, Cd3e, Exosc3, Ndufaf6, Sinhcaf, Aimp2, Hcrtr2, Dppa2, Npm1, Pus7l, Jade1, Hmmr, Zfp322a, Lsm5, Wdr43, Sec11a, Dusp23, Dnajc2,
Cdc14a, Mmachc, Cox17, Ola1, Fam98a, Eomes, Sla2, Cd3g, Psmd14, Kif18a, Ect2l, Nol7, Lyar, Txnl4a, Nip7, Ppil1, Btf3, Tasl, Prkrip1, Dnajc19, Cd160, Idi1, Efcab12, Nap1l1, Pfdn5,
Ints13, Psmc3ip, Commd3, Rps3a1, Hspa14, Bora, Gab3, Lrp2bp, Hells, Ptprcap, Cd247, Srsf1, Pigbos1, Abraxas1, Col6a5, Stk39, Rpf2, Dusp22, Cdc50a, St6gal1, Srsf2, Npffr1, Rap1b, Slc38a1, Gabra4,
Mmp12, Serp1, Thoc1, Magt1, Uba2, Echdc1, Fam185a, Srp9, Macir, Ctsw, Dppa5a, Polr3k, Ms4a2, Ndufc2, Bhlhe41, Mrpl1, Wtap, Tug1, Erlec1, Lsm8, Cd28, Lrguk, Gxylt1, Upf3b, Kif23,
Lpl, Seh1l, Ormdl1, Emc6, Snx2, Ndc80, Nop56, Gfi1, Sumo2, Cdca7, Dhdh, Psmg1, Nmd3, Zc3h8, Cenpi, Lsm2, Vrk1, Ptcd3, Chrna1, Paip1, Polr1d, Snrpd3, Rad51ap1, Oip5, Sgo1,
Fhit, Mtdh, Arhgdib, Rsl24d1, Gpatch4, Trip13, Pclaf, Psmg2, Vsx1, Dpp4, Emg1, Pdia5, Tra2b, Cycs, Qtrt1, Mrpl18, Cd2, Ero1a, Csnk1g3, Selenot, Sema3a, Atf1, Kif11, Polr2k, Naa15,
Mex3a, Selenos, Ncapg2, Ndufs6, Fkbp11, Tceal9, Dennd2d, Cyp51, Txndc16, Sptssa, Gtf2f2, Rpe, Sftpd, Calb1, Dnajc7, Hnrnpc, Ppih, Idh3a, Ppig, Gmfg, Pou2af1, Lias, Armh1, Ano5, Orc2,
Bzw1, Yars2, Coxfa4, Cmc1, Ankrd37, Ergic2, Gmnn, Ccnb2, Rpa3, Ncald, Mrpl32, Snrpb2, Orc6, Lck, Uxs1, Nck1, Slc25a32, Sub1, Lmnb1, Rpp38, Fkbp3, Dtymk, Dnajc15, Cdk15, Lyrm4,
Knstrn, Rexo2, Mns1, Nop10, Cebpz, Ska2, Ferry3, Cxcr6, Fktn, Nup43, Dpy19l1, Ptpn5, Dimt1, Dpysl2, Sem1, Stox2, Slc9b1, Rgcc, Stc2, Asdurf, Ncbp2, Tma16, Pdia3, Eif2s1, Gcsh,
Zcwpw1, Tsen15, Wdr75, Cct6a, Vcpkmt, Polr1f, Strip2, Ints6l, Ccdc127, C1qbp, Rpf1, Akap1, Csf2, Tyms, Sclt1, Neil1, Tmem97, Rbm34, Dkc1, Chek1, Ppat, Cks1b, Thumpd3, Canx, Cd8b1,
Hprt1, Samtor, Med30, Pglyrp2, Pawr, Mc1r, Shcbp1, Tmem69, Tmpo, Fancb, Yme1l1, Manf, Nup155, Fgfr1op2, Dpy30, Cgas, Gstcd, Ube2c, Thoc7, Ubd, Lrrc40, Mtch2, Hnrnpr, Nop16, Ifng,
Mesd, Calm2, Arln, Eif3j1, Esf1, Pdcd2, Smoc1, Atp5pb, Smim26, Mphosph8, Mrps35, Lactb2, Parp2, Ccnt1, Cacnb4, Ssr1, Ddx1, Eif2s2, Actr6, Mrpl13, Ccar1, Gzmk, Celf6, SLX1A, Atg5,
Utp4, Ybey, Fndc5, Rsrc2, Anp32a, Ccne1, Rad18, Osgepl1, Trpc3, Yeats4, Luc7l3, Tg, Zcchc10, Pphln1, Tmem70, Ilf2, Etf1, Sms, Arsb, Spcs2, Krt222, Pdss1, Utp18, Nusap1, Ranbp1,
Septin6, Llph, Cyrib, Mrps5, Uqcrb, Uqcrh, Chga, Fancd2, Slc17a6, Wdr31, Comt, Fancf, Tomm70a, Hdac2, Tram1, Septin11, Abracl, Exosc8, Cyp20a1, Abcb1b, Ostn, Capsl, Terf1, Ms4a8a, Srek1,
Nifk, Chchd1, Arhgef18, Skp2, Snrpd1, Fam124a, Fign, Pcp4l1, Cbx1, Gar1, Mis18bp1, Fam111a, Klhl32, Gemin2, Pim2, Nudt4, Hoxc4, Trub1, Glmn, Bank1, Srfbp1, Cyb561a3, P4ha2, Alg10, Strbp,
Lrr1, Sfxn1, Zfp207, Nanos1, Ube2n, Ube2k, Cr1l, Klrk1, Phf14, Yaf2, Mrpl42, Bbs7, Cdc6, Lman1, Rnft1, Polr3gl, Mrc1, Slc12a2, Ppil3, Ifrd1, Slc39a2, Fcf1, Psip1, Fignl1, Gdf11,
Orc5, Ndufaf2, H3c13, Syce2, Bud31, Ppp3ca, Mak16, Gtpbp4, Ccna2, Fyn, Dipk1c, Mindy3, Ccr2, Pax1, Dnajc3, Bola3, Top1, Atp5if1, Psma4, Klkb1, Hus1, Ebna1bp2, Rpgrip1, Phkg1, Sc5d,
Atp5f1c, Cul2, Sdf2l1, Dis3, Cenpe, Npm3, Racgap1, Pfdn4, Tmem243, Hnrnpa3, Cp, Gimap4, Chsy1, Prpf38b, Atp8b4, Rrm2, Ssbp1, Gpr18, Bet1, Mplkip, Zdhhc6, Tmem87a, Sh2d6, Hepacam2, Cbx5,
Btbd1, Cox6c, Denr, Ccdc184, Rwdd1, Dcaf13, Fsaf1, Ctsc, Wdr12, Uqcc6, Lrrc57, Xpo1, Dbt, Cnih1, Rpl5, Erg28, Mphosph6, Hacd1, Sf3b6, Cd226, Uchl3, Slc35f1, Cenpx, Timcc, Ppid,
Tmem126a, Incenp, Fra10ac1, Immp1l, Lyrm7, Hmgn5, Hmgb3, Depdc1a, Rgs5, Tmem33, Timm17a, Hmgn2, Zdhhc14, Pole2, Thoc2, Snrnp27, Nuf2, Ttc13, Sumo1, Dut, Abce1, Eif1ax, Timm9, Cks2, Med21,
Ublcp1, Smim11, Msl3, Ube2v2, Rab27a, Smc6, Igsf11, Cenpp, Rnf7, Ap1s3, Batf, Rbm39, Trmt6, Bri3bp, Itga4, Ndufab1, Pigw, Sarnp, Lypla1, Ssrp1, Tipin, Srp19, Mrpl15, Iqgap2, Srsf11,
Smc3, Taf1d, Mrps33, Ltv1, Ndufb3, Acsl5, Tdp2, Apoo, Nup107, Irak1bp1, Dld, Rpn1, Dhfr, Mix23, Oxnad1, Pigf, Grik2, Septin7, Pfdn2, Pde6a, Tomm5, Trim2, Sox6, Slc39a12, Rbm25,
Prkar2b, Cd3d, Dek, Ipcef1, Gpm6a, Wdr55, Ttc32, Ubash3a, Mrps25, Sh2d1a, Vma21, Rap1a, Tmed2, Gpr174, Nkrf, Tomm22, Cfap69, Ndufaf4, Cnga1, Krr1, Tada2a, Ints8, Micos10, Suv39h2, Cnih4,
Tmco1, Tbata, Tra2a, Dnajc9, Msh3, Cinp, Cdh8, Gnaz, Tmem184c, Arpc5l, Calm1, Fgl2, Tmsb4x, Ch25h, Myh4, Lsp1, Dnaaf1, Mat2a, Atp5mk, Man1a, Pals2, Noa1, Fam177a, Thyn1, Pwwp2a,
Pum3, Baz1a, Rprd1a, Aaas, Hapln1, Epsti1, Vdac2, Srsf7, Ydjc, Nhp2, Ssb, Dph5, Xtbd1, KIAA1217, Fuom, Ptpn2, Or1n1, Sgip1, Mettl5, Crls1, Nampt, Prr15, Mrpl22, Cbx3, Trim59,
Slbp, Hmgb1, Esco2, Dcun1d5, Pcnp, Gzmb, Chpt1, Inpp4b, Rps27l, Polr2d, Tex52, H2az1, Ido1, Mrpl19, Prkag2, Arpp19, Kif15, Mrpl39, Cip2a, Tex30, Anp32b, Manea, Hnrnpdl, Paip2, Fkbp2,
Magohb, Nalcn, Nudcd2, Mtnr1a, Pif1, Eif4e, Itgb3bp, Spc24, Ybx1, Mis18a, Cdk2ap1, Eef1e1, Fbxo5, Hspd1, Myef2, Gins4, Mad2l1, Pus10, Usp1, Gtf3a, Lsm3, Eva1c, Cd53, Sh3bgrl, Prim1,
Eed, Naaa, Tmsb10, Las1l, Uchl5, Gnpnat1, Mtfp1, Cenps, Vbp1, Aasdhppt, Bcas2, Mrps22, Nae1, Erp44, Dcaf17, Iqcg, Nasp, Fbxo33, Pdia6, Oard1, Mrpl50, Ccdc43, Gtf3c6, Xk, Kif20b,
Rrm1, Gask1b, Cd48, Nt5c, Eif2a, Spc25, Cacybp, Mtf2, Nol10, Cdc7, Cetn3, Mycbp, Tbx21

Down-regulated or lower (1238):
Hap1 Il17ra Lamc3 Galt Tmem8b Tbx10 Parp10 Tcp11l2 Zfp629 Tuft1 Unc5a Gbf1 Plxna2 Ip6k1 Ppp1r12b Ptpn23 Draxin Adar Plxnd1 Txlnb Slc25a44 Mpp2 Acta1 Ppp2r5b Ifnlr1
Ldb1 Depp1 Psmb4 Igf2 Adamts8 Hvcn1 Dnah2 Fbln2 Hhipl1 Mt3 Trim54 Prrt4 Vars1 Fbxl15 Slc4a9 Slc48a1 Epcam Pld3 Tdrd7 Dkk3 Psen2 Mettl6 Adgrg1 Myl4 Cxcl16
Fstl1 Emilin2 Sorcs2 Pprc1 Tnfaip3 Psmd3 Hif1an Zfp516 Ier3 Cracdl Phlda2 Atp7b Slc11a1 Nbas Sh3tc1 Med16 Zfta Adamts9 Abcc3 Lrrc15 Sptan1 Mrc2 Icam1 Nfic Ralgds
Plec Galns Osgin1 Lgr6 Blvrb Aqp1 Sptb Begain Unc13b Ccbe1 Acp3 Supt6 Bcl6b Mprip Dido1 Plekhg5 Etv3 Col6a3 Pxn Vps11 Vgf Mast3 Mxra8 Zc3h3 Oaf
Apba3 Esrrb Kcnc4 Specc1l Mmrn2 Inf2 Gabarapl1 Tubb2a Siae Tnfaip2 Nog Clip2 Kcnip1 Rai14 Sbf1 Wiz Rassf8 Arap3 Trpv4 Lpcat2 Slc27a1 Snx15 Arhgef17 Rabep2 Crlf1
Synpo Ltbr Pfn2 Cd74 Fth1 Uaca Prdm1 Lama5 Rusc1 Fmn1 Nup214 Mgrn1 Cirbp Osbpl10 Tcn2 Dnm1 Fam13a Loxl1 Ddah1 Plaur Sgsh Bet1l Plekhm2 Dop1a Mmp14
Fn1 Arhgap35 Lca5 Adcy4 Itgav Cpq Stat2 Ppp1r16a Elmo3 Tinagl1 Clptm1 Ankrd52 Col4a2 Plk3 Csrnp1 Zfp746 Ap1b1 Edn1 Arsa Slc23a2 Garre1 Arl4c Cfap410 Scmh1 Actg2
Tjp2 Diras2 Ccser2 Tmc5 Acox1 Thrb Ppp1r37 Sorbs3 Fam3a Gga1 Zfp687 Hspb7 Dnpep Myh1 Bahd1 Pcdhga4 Pkn1 B3gnt9 Arap1 Tbc1d22b Fscn1 Lrrc4c Fam219a Coro7 Fbxo2
Enc1 Ufd1 Akap12 Ddit4 Hexim2 Fchsd1 Slc66a1 Cd33 Plch2 Fgd1 Agrn Scpep1 Mapre3 Mrgpre Tnfaip8l3 Prkcd Lrrn2 Kif1a Il6ra Adamdec1 Mettl27 Fmnl2 Rragd Nmur1 Mybpc1
Numbl Rere Gfra4 Rnf19b Dtx4 Unc45b Syde2 Actn2 Tmem140 Slc41a1 Elf4 Gpr107 Junb Aph1a Dynll2 Cnksr1 Mest Frmd8 Dhx34 Zyx Per1 Creg1 Ap2a1 Myrf Ltbp3
Samd14 Fbxo32 Mmp19 Tmppe Gpnmb Septin5 Flnc Zfp628 Klf15 Cc2d1a Wsb2 Ppp1r10 Gna13 Apbb1 Foxn3 Atosb Ndst1 Asb2 Cd276 Errfi1 Dctn2 Tmem59l Pkd1 Prkd1 Nrep SPATA31F1
Pkp2 Chst15 Pcdhgb1 Mindy4 Lbp Cyth1 Map4 Fbxo40 Srpx2 Clip3 Ctif Tnip1 Dusp1 Fgfr1 Scml2 Zfyve1 Col6a2 Zscan21 Irgq Dbn1 Pald1 Dennd1a Xkr4 Nckap1 Egln2
Crtc3 Copa FTL Cpxm1 Mapk8ip1 Sh3tc2 Nr0b2 Arhgef7 Nos3 Znfx1 Dlg5 Dnajb12 Midn Col4a1 Tnc Fbrsl1 Ankrd2 Dot1l Gfra1 Hp Aak1 Kcnn3 Csf3 Plbd2 Cda
Arhgef12 Zfp691 Gse1 Septin9 Prss23 Cryab Bnip5 Capns1 Rexo1 Irf7 Tsc22d3 Adamts2 Ace Nr1h2 Tmem205 Mthfr Treml2 Lmcd1 Neb Cryaa Atmin Adarb1 Hspb8 Adprhl1 Gpr157
Lgals3bp Adamts4 Apobec1 Fbxl20 Armh3 Pdlim7 Atg13 Cpeb2 Klc4 Stx5a Napa Tmem79 Als2 Nav3 Zfp366 Efemp2 Acadvl Zc3h4 Dysf Sympk Otof Twsg1 Oas3 Triobp Rspo3
Map3k6 Rhob Tax1bp3 Map2k7 Itpripl2 Spns1 Dusp13a Tbc1d9 Surf4 Serpine1 Sbno2 Rusc2 Nap1l2 Aspscr1 Mnt Pm20d1 Abca2 Kmt2c CCL21 Tmem182 Ninj2 Erbb3 Fndc11 Sdsl Il2ra
Itgb3 Pskh1 Tnmd Psmc4 Wwtr1 Flt4 Creb3 Bmpr2 Zswim8 P2rx6 Epg5 Myo1d Dnajc16 Ranbp10 Bpifb4 Map2k1 Ezh1 Acp5 Ptpru Hectd1 Ift122 Tmem150b Usp5 Tln1 Pex26
Parvb Bltp3a Klk10 Gpx2 CYP2F1 Gtpbp1 Pcnx3 Srcap Ell Gjd3 Nacc1 Cgnl1 Gab2 Btbd3 Rnf213 Eci2 Macf1 Eaf1 Adat3 Bag3 Samd4b Igfbp2 Vps13d Tox4 Fblim1
Srcin1 Ampd3 Cavin3 Dnal4 Zfp526 Lmtk2 Robo4 Plcd3 Boc Cttn Atg14 Phf1 Pla2g7 Rapgef2 Ap2m1 Des Ache Sppl2b Jmjd1c Slc67a1 C1qtnf6 Mpdz Caskin2 Atp6v1h Vcp
Nfkb2 Ttyh3 Evi5l Plekhg1 Use1 Zfp532 Tmem53 Kiss1r Ephx2 Osmr Renbp Isg15 Layn Adrm1 Trrap Card14 Shroom3 Kcnq4 Sh3pxd2b Dchs1 Dgcr2 Pcdhga11 Ubr2 Fbn1 Dnajb1
Hdac6 Dnase1l3 Cyb5r3 Fbxw5 Cldn5 Loxl4 Shc1 Ppard Luzp1 Slc7a4 Peak1 Myo18b Scaf1 Adcy9 Napsa Ndrg4 Mocs1 CIST1 Ptprm Myh9 Tjp1 Srgap2 Slc38a12 Zbtb39 Piezo1
Sik3 Zfp36 Slc44a4 Rab11fip3 Mmp2 Flywch1 Trpm4 Klf11 Wbp1l Postn Hbp1 Adam15 Klhl21 Cs Vgll3 Anapc2 Fam168a Lgals9 Sema6b Gpc1 Tap2 Col5a3 Rap1gap Pde8a Lmna
Aff4 Cdr2l Arhgap31 Crlf2 Sparc Ap3d1 Plxnb2 Gpr31 Ripk3 Tyro3 Mvb12b Apbb2 Fgf10 Asb6 Hspg2 Gys1 Gpr151 Vtcn1 Dst Fnip2 Cldn9 Kirrel1 Plekhb2 Sgk1 Mindy1
Capn7 Adnp Bbc3 Drd3 Sesn1 Slc6a8 Gas2l1 Zhx3 Flna Npr2 Inpp5d Supt5 Lpin3 Myo1c Ablim3 Cdh5 Uchl1 Pdgfra Ism1 Apoe Lpin1 Dnm2 Cry2 Thnsl2 Sh2b2
Krt8 Map3k14 Angptl4 Hhatl Rgmb Ccn1 Lrtm2 Wipi1 Oaz1 Huwe1 Angpt4 Col5a2 Pam16 Sec24d Map1b Adgre5 Abr Lurap1l Bsdc1 Pnpla2 Usp6nl Sipa1 P3h1 Chpf2 Rffl
Arid1b Nlrx1 Ankrd50 Ric3 Dpysl3 Slc43a2 Tmem176a Bcam Dpyd Wdr91 Gch1 Sord Arhgef11 Cpxm2 Neurl1a Trappc9 Klf13 Fxyd2 Pde4b Nid2 Tmem132b Adam12 Muc3a Rubcn Kcnj12
Cd207 Bdkrb2 Myo9b Fhod3 Klf9 Rptor Isl2 Dsc2 Hdlbp Ctbp2 Parm1 Plod1 Med15 Baz2a Kif26b Nmt1 Gramd4 Gns ZNF777 Sestd1 Adamts1 Pou6f2 Crtc1 Psmd4 Gaa
Trpc1 Hspa12b C1rl Tafa5 Actn1 Idua Herc2 Cpt1a Sun2 Hgs Maff Ctsg Slc52a3 Eppk1 Rbfox2 Mast4 Phka2 Wif1 Cmip Nhsl3 Capn1 Slc39a4 Cfd Ece1 Cep164
Arrb1 Kif13b Smcr8 Csf2rb Calr Trim63 Atg9a Medag Ccdc13 HLA-DQA1 Ddr1 Gzf1 Cabcoco1 Pdpr Epb41l1 Alas2 Myof Erc1 Sh3gl3 Abhd4 Mgst1 Lcn2 Naga Cdc42bpb Dnmt3a
Extl3 Ctdsp2 Slc6a19 Furin Nfe2l1 Ass1 Tmem59 Tapbp Gtf2ird1 Dusp15 Grina Cd79b Amot Sfxn3 Shisa5 Papln Lrrc30 Obsl1 6430548M08Rik Zbtb4 Nucb1 Tnks Il6st Inhbb Sack1h
Sf3a2 ZNF646 P2ry2 Plin4 Rps6ka2 Wnt10a Slc17a7 Afap1l1 Cxcl13 Rab43 Skic2 Rps27a Col12a1 Bcar1 Dennd5a Ndp Atxn1l Raf1 Hspa8 Lrp10 Med13l Adam23 Hps6 Slc45a3 Vash1
Fam241b Zer1 Icosl Fkbp14 Wipi2 Mapkapk2 Hsd3b7 Ffar4 Tmem184b Pcif1 Emilin1 Ppm1l Psmb2 Cdh15 Rxra Ctsd Drd4 Bcl2l1 Large1 Slc43a1 Pgd Lvrn Tbc1d20 Grem1 Ankrd23
Bag6 Chd9 Pxdn Fgf1 Myom1 Wnt2 Rgs12 Csrp3 Abcb6 Crispld2 Abhd17a Spsb2 Nutm1 Ldlr Stk11ip Traf7 Fut1 Rnf112 Trim14 Slco4a1 Slc19a3 Mvp Ankrd28 Ambra1 Cd93
Micall1 Xirp1 Klhl36 Spsb1 Thbs1 Helz2 Mypn Cpsf1 Shank3 Cemip Camk2b Cftr Mgat5 Actr1a Esr1 Scart1 Bcl11b Atp13a2 Zbtb16 Arhgap23 Klhl40 Zbtb7b Psap Gprc5a Aph1b
Prrc2b Kansl1 Maml1 Clec4e Dusp8 Csf1r Adgrb2 Dll4 Spg11 Usp32 Pld2 Lrrc20 Smurf1 Itgax Sertad2 Ptp4a3 Ldlrad4 H6pd Zdhhc18 Lamc1 Sema7a Itpr3 Itga3 Sema6c Pafah2
Hivep1 Tdrp Slc12a4 Pex11a Crhr2 Kremen1 Ubr4 Zmynd15 Kit Akr1b1 KIAA0930 Arfgap1 Cystm1 Rap1gap2 Plekhn1 Ankrd33b St3gal1 Esyt1 Cttnbp2nl Abl1 Rnpepl1 Micall2 Ncor2 Slc36a4 Brsk1
Abca1 Fam131c Tjp3 Dipk1b Mfn2 Eng Hipk1 Ptk7 Esyt3 Smad3 Scarb1 Pcp4 Cldn2 Cacfd1 Meiob Parvg Rgp1 Map2k3 Zscan2 Cltb Gli2 Pcdh12 Alpk3 Adamtsl5 Xirp2
Col4a5 Ptprn Mbnl2 Tmem179 Ston1 Mroh1 Tmem271rt Sema3f Smarcc2 Tom1l2 Castor1 Wnt9a Arhgap22 Pink1 Vps18 Elk1 Chmp1a Adap2 Ssh3 Slc6a4 Pcdhgc3 Mafk Fgd3 Il1r1 Wasf2
Pld1 Klc2 Cdr2 Fignl2 Trim41 Rhbdf2 Limk1 Perm1 Dhx32 Myh2 Lats2 Tspan17 Pik3r3 Kmt2b Prrc1 Cbfa2t2 Emcn Srxn1 Hif3a Tgm2 Osbpl7 Trim72 Cyb561 Tbc1d22a Whamm
Vcl Sys1 Casp9 Grem2 Il1rl1 Nploc4 Zfp652 Tnrc18 Ube2o Amfr Lynx1 Irs2 Aebp1 Hectd4 Fbrs Mcam Atp8b3 Atp8a2 Ehbp1l1 Slc37a1 Rell1 Col5a1 Ptpn11 Sod1 Asb5
Crebbp Pltp Tef Vps13b Cdk16 Ptprb AU040320 Sowahb Ipo4 Tgfbr1 Rasa4 Btd Srrm2 Dnmbp Tnfrsf1a Tmem71 Wfs1 Itga5 Ackr2 Sik1 Mrtfa Daxx Jund Aplp1 Snapc2
Tm4sf19 Fndc3a Megf8 Iqsec2 Myom3 Plpp1 Pi4k2a Tm9sf4 Zfp212 Tcf3 Abcg1 Map1lc3b Glis2 Dstyk Psmb3 Anpep E2f6 Impdh1 Ttc9 Dusp4 Tesk1 Dusp9 Rab1b Cfap144 Ttll7
Slc8b1 Tbc1d14 Aspg Sync Gna12 Dmpk Susd6 Nyap1 Styxl2 Rbsn Gclm Tmc3 Cic Cyth3 Gpr137b Fjx1 Rhbg Esd Adgra2 Tie1 Was Fxyd1 Cidec Sgca Stab1
Ccr7 Cln3 Ep400 Synpo2l Ak5 Mybph Hoxa10 Ncdn Ucp3 Trappc10 Itga7 Fndc3b Tex264 Map3k3 Arhgap27 Dync1h1 Abca7 Traf3 Afp Tpbgl Stard5 Fcamr Pdk4 Rab11fip5 Il12b
Repin1 Usp20 Npy4r Mafg Tbc1d17 Map4k3 Csgalnact1 Crat Mtmr11 Rab26 Ntn1 Bhlhe22 Rundc3a Plekhm1 Tmem102 Slc41a3 Lama4 Gdnf Fermt2 Nkx6-3 Oprl1 Cep85 Dnajb2 Vwf Trafd1
Slc38a10 Rab5b Ext2 Zfand2a GZMH Man2b1 Mknk2 Fgfrl1 Insr Nbr1 Acap3 Bnc1 Axl Engase Art5 Itm2c Ints1 Dok1 Bicral Sec16a Obscn Nol6 Znrf1 Ube4b Mtcl2
Bche Dedd2 Aff1 Pfkm Atg2a Pard6b Lrp3 Slc49a4 Fkbp5 Tmem63b Pip5k1c Notch4 Tmem259 Sash1 Cant1 Shroom4 Clcn7 Thbs2 Apobr Shisa7 Wdr81 Npc1 Ip6k2 Zyg11b Psmd11
Bmp1 Ulk1 Ankrd1 Pla2g3 Cdc42bpa Zswim4 Slc6a13 Tns1 Dyrk1b Dglucy Psmd2 Sqstm1 Tmem63a Myl6b Git1 Zfp3 Foxo3 Icmt Pcnx1 Gpr179 Cd151 Ppme1 Pdxdc1 Col23a1 Mtmr3
Lrp1 Acta2 Gata2 Mboat7 Natd1 Tmem265 Cds2 Scn5a Gpr137 Kif1b Mocos Dgkz Dcbld2 Zbtb43 Slc9a1 Nipal3 Marchf8 Insyn1 Tent5c Emc1 Pla2g4d Epb41l4b Tfe3 Eri3 Mef2d
Gga2 Golga2 Coq6 Usp2 Fhl1 St3gal2 Syt1 Cul9 Zbtb22 Psmc3 As3mt Nkain1

Study: GSE171837
